Organism: Homo sapiens
Source: Enrichr library RNAseq Automatic GEO Signatures Human
Set type: genes differentially expressed between conditions of a GEO RNA-seq study

Up-regulated or higher (250):
SLC39A3, FAM20B, GALNT2, H3C11, CHST2, SAE1, SPTB, RNF123, TAL1, NET1, CKAP5, TRIM28, CCDC68, UBFD1, PKD1P1, H4C15, PPME1, MAP2K2, FAM110A, SLC7A1, BOP1, MAZ, PPP1R9B, IRF2BP1, ABCC4,
CHCHD2, SLC43A1, PSMF1, AP2M1, ECH1, COL18A1, GCN1, NRSN1, TRMT112, FEN1, LETM1, SGTA, GCLC, SPINT2, SLC40A1, KPNA2, PRKDC, UBE2C, APRT, KLF16, ZFPM1, H2BC10, HYOU1, HMBS, OAT,
CMAS, RRM1, PNPLA6, FHDC1, H4C2, SSBP3, ABCB6, TXNDC5, POLDIP2, SUV39H1, LRRC59, VARS1, HMGA1, TOB2, RP5-877J2.1, CYC1, CNOT12, PUF60, CDCA5, BMP2K, DUT, PAK4, GARS1, TGM2, ACTN4,
KARS1, NFE2, NUCB1, GFUS, MDN1, FRMD8, ANK1, TUBB, LMNB2, NOC4L, MBD3, C19orf48P, PCBP1, NELFB, CENPF, SLC52A2, PKD1, FSCN1, ILRUN, HSPBP1, ABL1, TFDP1, KIF2C, HK1, SRXN1,
H4C14, PKNOX2, CPOX, AGO2, DNAJC6, RPN1, SEC61A1, PSMD3, CARM1, SLC1A5, LEPR, CCT3, EIF4G1, H4C11, AC138969.4, GOLGA3, ERFE, BSG, RNF187, DNAJC9, SNRPB, AP2S1, EPRS1, STEAP3, COX8A,
CENPB, POLD1, VPS51, TCF3, RBM42, GPAA1, MFNG, MFHAS1, SMARCA4, NFIX, BRD3, H4C9, SNRPC, HNRNPUL2-BSCL2, AP2B1, RNF26, RECQL4, TPX2, SLC6A9, IFRD2, HDGF, PTPA, RHAG, S100A6, PRPF19,
HTATSF1, YIPF2, AQP1, ABCB10, BCAP31, DPP3, TMEM109, HPS6, NAPRT, TUBB4B, DPH2, YPEL4, PRDX1, PA2G4, CHID1, CTR9, NBAS, NOMO2, TUFM, KIAA0930, GTF2F1, XK, ALDH5A1, ZCCHC3, NCEH1,
FOXM1, EIF3B, EIF3C, KIFC1, CLUH, UBE2M, RP11-958N24.1, UBAC1, STK11, ATP6V1A, ACLY, BAG6, MAN1A1, YBX1, APOBEC3C, H2AC19, KEAP1, KHSRP, THAP11, H3C1, TUBA1C, LTAP1, LYL1, WDR18, USP5,
ODC1, MCM7, UPF1, NCLN, CAPN1, ENDOD1, INCENP, HDLBP, DDB1, MCM2, GATA1, IDH2, PSMD4, LAGE3, PLK1, OAZ1, MCM6, FADS2, NDUFB11, ATP5F1B, ADIPOR2, PLLP, CALR, FTL, NACC1,
FASN, RANGAP1, SLC16A1, LDHB, AP1B1, PES1, PSMC3, PIK3R2, TMOD1, AGPAT3, KLF1, TXNRD1, NAT10, AL021546.6, PSMD2, TGS1, FAM117A, VCP, MCM4, PTBP1, AP3D1, MED16, UCP2, CALM3, RP11-673C5.1

Down-regulated or lower (250):
ABCA13, AC004813.1, AC073333.1, AC092881.1, AC093162.5, ACAD8, ACP6, ADAM32, AGER, AGTPBP1, AKR1B15, AKTIP, AL136097.1, ALDH2, ALPK1, ANKRD44, AOAH, APAF1, ARFGEF1, ARHGAP12, ARHGAP15, ARHGAP26, ARSG, ASTN2, ATG12,
ATP10B, ATP11A, ATP9B, ATXN3, B4GALNT2, BAIAP2L1, BAZ2B, C4orf36, C5orf58, C9orf72, CA5A, CARINH, CASP8, CBX5P1, CC2D2A, CCDC122, CCDC125, CCDC148, CCDC186, CCDC7, CCPG1, CDKL5, CENATAC, CFAP54, CFAP69,
CFLAR, CHIT1, CLN5, CLTCL1, CTB-134H23.3, CYP4F3, CYSLTR1, DLEU1, DMD, DMXL2, DNAJC10, DRAXIN, EBLN2, EML4, ENTPD1, EPB41L3, EPM2AIP1, ERGIC2, ERVK3-1, EYS, FAM227A, FAM228B, FAM241A, FCER1G, FGF5,
FNDC9, FRK, FSCN3, FSIP2, FTH1P15, GADL1, GCNT3, GK5, GOLGA5P1, GORAB, GPR84, GSAP, H4C12, HAVCR2, HCAR3, HNRNPA1P49, HNRNPA1P54, HSD17B2, HTN1, HYCC2, HYPK, ICA1L, IMPDH1P10, INTU, IVNS1ABP,
KBTBD6, KCNAB3, KCNB1, KIF1B, KIR3DX1, KPNA5, KRT18P62, KYNU, LAMB1, LASP1NB, LINC01347, LOXHD1, LRRC74B, MAB21L3, MANBA, MAP3K12, MGAT4C, MICAL1, MIPOL1, MLLT11, MORC4, MRNIP, MT-ATP6, MT-ATP8, MT-CO1,
MT-CO2, MT-CO3, MT-CYB, MT-ND1, MT-ND2, MT-ND3, MT-ND4, MT-ND4L, MT-ND5, MTND2P28, MTND3P12, MTND5P32, MTRNR2L12, MTX3, MYLK3, N4BP2L2, NAV3, NBPF9, NEDD4, NEGR1, NEMF, NKIRAS1, NKTR, NOD2, NOPCHAP1,
NT5DC3, ODCP, ODF2L, OR56B1, OR6N1, OR6N2, ORC4, OSBPL9, P2RX4, PARP15, PARP8, PAXBP1, PCDHA4, PDE1B, PDE6A, PDPK2P, PIAS1, PNPLA1, POLR2J3, POTEC, POU5F2, PPP1R12B, PPP1R1A, PRPF38B, PSG6,
PTBP2, PTCHD1, RALGPS1, RAP1B, RAP1GAP2, RBM25, RBM44, RBMS1P1, RILPL1, RLIMP1, RNPC3, RP1-47A17.1, RP11-153M7.3, RP11-206L10.2, RP11-226E21.4, RP11-274B21.1, RP11-274B21.2, RP11-286N22.8, RP11-288H12.3, RP11-288K12.1, RP11-314N13.10, RP11-349G13.1, RP11-468E2.4, RP11-47I22.4, RP11-548H18.2,
RP11-925D8.3, RPAP2, RPH3AL, RPL23AP64, RPL29P2, RPS6KA2, RRN3P2, SBF2, SERPINB2, SHC4, SLC10A1, SLC22A15, SLC26A6, SLC35A3, SLC37A3, SLC4A8, SORT1, SPATA6L, SPDYE16, SPIRE2, SPTLC3, SRP19, STAG3L3, SYCP1, TBC1D32,
TBC1D8B, TMCC3, TMEM45A, TMEM63A, TRDV2, TTLL3, TYW5, UGT1A7, UNC5A, UPB1, VAMP1, WASHC4, WDFY2, WDPCP, WRAP73, XKR9, ZBED11, ZBTB25, ZC3H11D, ZFC3H1, ZNF519, ZNF564, ZNF655, ZNF791, ZNG1C

Gene list: Dic Q10 P10 Therapy-Related GSE118476 2
Study: GSE118476
